# Cobimetinib_SNU-423

Organism: Homo sapiens
Source: Harmonizome dataset Tahoe Therapeutics Tahoe 100M Perturbation Atlas
Set type: drug perturbation
Association: gene-drug perturbation associations by differential expression of gene following drug perturbation
Measurement: gene expression by RNA-seq

Cobimetinib perturbation in SNU-423 cell line (Tahoe Therapeutics)

Increased expression (100):
FRMD4A, DST, PHLDB2, GBE1, EDIL3, IFIT2, PLOD2, MYOF, SPARC, GAPDH, RPS6, UGCG, B2M, SCD, FBXO32, IFIT3, SOD2, TANC2, COL8A1, RPS12, FNDC3B, ENO1, LRRC7, FTL, INSIG1,
CADM1, ATP2B4, C3, ZNF292, RPS3, IMMP2L, ADM, FLNB, SLC38A2, ERBIN, P4HA1, RBMS3, PLIN2, RNF213, DCBLD1, LPP, MX1, PALLD, PDE10A, IFI6, IFIH1, MBNL2, PARP14, GBP1, ROBO1,
STARD4, ZBTB20, ZMYND8, ZFP36L1, CFB, SLC8A1, GBP2, CALD1, RNF144B, CLIC4, IFITM3, SAMD9, NREP, GALNT2, AHR, POTEF, NNMT, SLC41A2, EEF2, CDK19, BNIP3, TGFB2, DPYSL3, FILIP1L, HEG1,
RPS19, PRKN, IGFBP7, RPL37A, ISG15, HLA-B, TGFBI, EEA1, WTAP, QKI, TNFSF10, IFIT1, RPL36, SEMA3C, WWC1, CDKN2A, ARRDC3, MBNL1, SDK1, CACNB2, PTPRK, SAMD9L, FOXP1, ARID5B, LRRFIP1

Decreased expression (100):
DCBLD2, CD44, FN1, AKAP12, COL6A3, NAV2, IQCJ-SCHIP1, GLIS3, HMGA2, IL1RAPL1, VCAN, EGR1, FTH1, ITGB1, HSPA5, PPARD, VCL, TRIO, HSP90B1, ITGA3, ZBTB38, CDH13, STC1, PAPPA, VIM,
RTN4, SMAD3, NAMPT, RBM39, PTPN12, ELL2, ITGA2, APP, SERPINE1, IGFBP3, VEGFA, PHLDA1, CDCP1, MAP3K5, TOP1, JMJD1C, SPAG9, PALM2AKAP2, NT5E, TFPI, PPFIBP1, SYNJ2, RAB7A, POLR2A, KDM3A,
SPRED2, HNRNPA2B1, MAP1B, ZSWIM6, RERE, LOXL2, SMURF2, AFDN, RUNX1, ABL2, MYH9, ARHGAP5, SVIL, SFRP1, TOX2, NF1, IER3, ABTB3, EFNA5, RASA2, SDC4, ARF4, ERRFI1, SLC4A7, RLIM,
FOSL1, GNB1, SHB, NAP1L1, CTNNA1, MAPK8, RB1CC1, CUL3, NFKBIZ, GNAI3, ARPC2, HDLBP, RALY, SEC24A, PITPNC1, LOC112694756, AFF3, HNRNPH1, SMC4, TMSB4X, SNX9, RASA3, CD55, MAP4K4, FMNL2
